Pentoxifylline_SW 1088
Homo sapiens, Harmonizome dataset Tahoe Therapeutics Tahoe 100M Perturbation Atlas

Pentoxifylline perturbation in SW 1088 cell line (Tahoe Therapeutics)

Set type: drug perturbation
Association: gene-drug perturbation associations by differential expression of gene following drug perturbation
Measurement: gene expression by RNA-seq

Increased expression (100):
CXCL8, LOX, COL6A3, TIMP3, CDH13, FN1, AHNAK, ITGA5, COL1A1, PTPRF, AKAP12, FAM20C, EFNA5, CAVIN1, SLC5A3, PHLDA1, ERRFI1, LENG8, SEMA3A, CD109, COL5A1, TRPM7, FKBP10, CMIP, KLF7,
HDLBP, EGR1, DPYSL2, CLINT1, FLNB, ANTXR2, GCC2, PJA2, ITPR1, MMP12, SEMA5A, SAMD4A, NOTCH3, NUFIP2, ACTN1, BACE2, MYO18A, AMPD3, FLNA, GOSR1, F11R, STK40, UBR4, MAP4K5, TET3,
CDH11, DENND1A, NEMF, SH3BP2, RALGAPA2, SLC6A6, GPR173, YEATS2, ANKIB1, SCFD1, AGRN, ARHGAP22, SLC20A2, SEMA4B, PITPNC1, SMURF2, MOSMO, CIRSR, TRIO, SIN3B, ATXN10, IQSEC1, PPHLN1, PARP4, FSCN1,
NUP155, HMGXB4, CASP4, PALM2AKAP2, CCDC138, IGFBP5, PCSK5, TRRAP, ABI3BP, GIT2, MICAL2, CAPN15, VEGFC, DHX36, PYGL, CALM1, MAF, EIF4A1, GNG5, TPTEP2-CSNK1E, ARFIP1, KLF10, FNDC3A, USP48, SLC4A7

Decreased expression (100):
- GAPDH (glyceraldehyde-3-phosphate dehydrogenase)
- MT2A (metallothionein 2A)
- VIM (vimentin)
- B2M (beta-2-microglobulin)
- FTL (ferritin light chain)
- TMSB10 (thymosin beta 10)
- SPARC (secreted protein acidic and cysteine rich)
- PTMA (prothymosin alpha)
- HLA-B (major histocompatibility complex, class I, B)
- POTEF (POTE ankyrin domain family member F)
- ZC3HAV1 (zinc finger CCCH-type containing, antiviral 1)
- MAP1B (microtubule associated protein 1B)
- PTN (pleiotrophin)
- CALD1 (caldesmon 1)
- RTN4 (reticulon 4)
- PGK1 (phosphoglycerate kinase 1)
- SERPINE1 (serpin family E member 1)
- PKM (pyruvate kinase M1/2)
- EIF1 (eukaryotic translation initiation factor 1)
- H3-3B (H3.3 histone B)
- HSP90B1 (heat shock protein 90 beta family member 1)
- CALR (calreticulin)
- TRA2A (transformer 2 alpha homolog)
- ANXA2 (annexin A2)
- S100A9 (S100 calcium binding protein A9)
- RPS8 (ribosomal protein S8)
- LGALS1 (galectin 1)
- RAD51B (RAD51 paralog B)
- HNRNPC (heterogeneous nuclear ribonucleoprotein C)
- RPL11 (ribosomal protein L11)
- PTGES2 (prostaglandin E synthase 2)
- LDHA (lactate dehydrogenase A)
- HNRNPA2B1 (heterogeneous nuclear ribonucleoprotein A2/B1)
- MED13L (mediator complex subunit 13L)
- SETD5 (SET domain containing 5)
- RNF145 (ring finger protein 145)
- PDIA3 (protein disulfide isomerase family A member 3)
- TRIP12 (thyroid hormone receptor interactor 12)
- TPM4 (tropomyosin 4)
- SERPINE2 (serpin family E member 2)
- ERO1A (endoplasmic reticulum oxidoreductase 1 alpha)
- IL6 (interleukin 6)
- LMNA (lamin A/C)
- PTPN14 (protein tyrosine phosphatase non-receptor type 14)
- NUCKS1 (nuclear casein kinase and cyclin dependent kinase substrate 1)
- PABPC1 (poly(A) binding protein cytoplasmic 1)
- RPS3 (ribosomal protein S3)
- IGFBP7 (insulin like growth factor binding protein 7)
- MT1X (metallothionein 1X)
- GBE1 (1,4-alpha-glucan branching enzyme 1)
- LRRFIP1 (LRR binding FLII interacting protein 1)
- SF3B1 (splicing factor 3b subunit 1)
- MKLN1 (muskelin 1)
- ENO1 (enolase 1)
- TMSB4X (thymosin beta 4 X-linked)
- ANKRD11 (ankyrin repeat domain 11)
- HSP90AB1 (heat shock protein 90 alpha family class B member 1)
- SLPI (secretory leukocyte peptidase inhibitor)
- ELL2 (elongation factor for RNA polymerase II 2)
- FAM13A (family with sequence similarity 13 member A)
- TOP2A (DNA topoisomerase II alpha)
- DCBLD2 (discoidin, CUB and LCCL domain containing 2)
- CTSB (cathepsin B)
- SEPTIN7 (septin 7)
- CDK6 (cyclin dependent kinase 6)
- YWHAB (tyrosine 3-monooxygenase/tryptophan 5-monooxygenase activation protein beta)
- TMEM165 (transmembrane protein 165)
- UBC (ubiquitin C)
- MATR3 (matrin 3)
- ANKRD12 (ankyrin repeat domain 12)
- MARCHF6 (membrane associated ring-CH-type finger 6)
- BBX (BBX high mobility group box domain containing)
- TIMP1 (TIMP metallopeptidase inhibitor 1)
- CAV1 (caveolin 1)
- TGFBI (transforming growth factor beta induced)
- HSP90AA1 (heat shock protein 90 alpha family class A member 1)
- AOPEP (aminopeptidase O (putative))
- NIPBL (NIPBL cohesin loading factor)
- UGCG (UDP-glucose ceramide glucosyltransferase)
- CYLD (CYLD lysine 63 deubiquitinase)
- MEF2A (myocyte enhancer factor 2A)
- MORF4L2 (mortality factor 4 like 2)
- ESYT2 (extended synaptotagmin 2)
- SRSF11 (serine and arginine rich splicing factor 11)
- HOOK2 (hook microtubule tethering protein 2)
- KTN1 (kinectin 1)
- EEF2 (eukaryotic translation elongation factor 2)
- ZC3H15 (zinc finger CCCH-type containing 15)
- HIF1A (hypoxia inducible factor 1 subunit alpha)
- TAX1BP1 (Tax1 binding protein 1)
- HLA-C (major histocompatibility complex, class I, C)
- CANX (calnexin)
- NDRG1 (N-myc downstream regulated 1)
- ZNF654 (zinc finger protein 654)
- DSTN (destrin, actin depolymerizing factor)
- PFN1 (profilin 1)
- DST (dystonin)
- VEGFA (vascular endothelial growth factor A)
- NOP58 (NOP58 ribonucleoprotein)
- ERC2 (ELKS/RAB6-interacting/CAST family member 2)
